Organism: Homo sapiens
Source: Harmonizome dataset CMAP Signatures of Differentially Expressed Genes for Small Molecules
Set type: small molecule perturbation
Association: gene-small molecule associations by differential expression of gene following small molecule perturbation
Measurement: gene expression by microarray

Increased expression (99):
- CHKB (choline kinase beta)
- RUNX1 (RUNX family transcription factor 1)
- LHX6 (LIM homeobox 6)
- BAZ1B (bromodomain adjacent to zinc finger domain 1B)
- TMEM164 (transmembrane protein 164)
- ETS2 (ETS proto-oncogene 2, transcription factor)
- SAYSD1 (SAYSVFN motif domain containing 1)
- RAB11FIP3 (RAB11 family interacting protein 3)
- E2F4 (E2F transcription factor 4)
- ZNF136 (zinc finger protein 136)
- CACYBP (calcyclin binding protein)
- ACTR8 (actin related protein 8)
- SMURF1 (SMAD specific E3 ubiquitin protein ligase 1)
- ZSCAN12 (zinc finger and SCAN domain containing 12)
- PARVA (parvin alpha)
- YY1 (YY1 transcription factor)
- DND1 (DND microRNA-mediated repression inhibitor 1)
- TUT4 (terminal uridylyl transferase 4)
- PMCHL1 (pro-melanin concentrating hormone like 1 (pseudogene))
- LZTS3 (leucine zipper tumor suppressor family member 3)
- FAXDC2 (fatty acid hydroxylase domain containing 2)
- USP34 (ubiquitin specific peptidase 34)
- URB2 (URB2 ribosome biogenesis homolog)
- KAZALD1 (Kazal type serine peptidase inhibitor domain 1)
- POLL (DNA polymerase lambda)
- SLC35D1 (solute carrier family 35 member D1)
- MAN1C1 (mannosidase alpha class 1C member 1)
- ARHGDIA (Rho GDP dissociation inhibitor alpha)
- MAP3K12 (mitogen-activated protein kinase kinase kinase 12)
- ICOSLG (inducible T cell costimulator ligand)
- GNG4 (G protein subunit gamma 4)
- FCMR (Fc mu receptor)
- NPY1R (neuropeptide Y receptor Y1)
- MIA2 (MIA SH3 domain ER export factor 2)
- GEMIN4 (gem nuclear organelle associated protein 4)
- SLC4A4 (solute carrier family 4 member 4)
- TRIP11 (thyroid hormone receptor interactor 11)
- MYBL1 (MYB proto-oncogene like 1)
- ITPR1 (inositol 1,4,5-trisphosphate receptor type 1)
- POFUT1 (protein O-fucosyltransferase 1)
- SEC24A (SEC24 homolog A, COPII component)
- CELSR2 (cadherin EGF LAG seven-pass G-type receptor 2)
- RHOQ (ras homolog family member Q)
- INAVA (innate immunity activator)
- FSCN1 (fascin actin-bundling protein 1)
- SLC4A7 (solute carrier family 4 member 7)
- SLC19A1 (solute carrier family 19 member 1)
- TGFA (transforming growth factor alpha)
- GRK2 (G protein-coupled receptor kinase 2)
- KDM4C (lysine demethylase 4C)
- LINC03124 (long independently transcribed non-coding RNA 3124)
- ZCCHC24 (zinc finger CCHC-type containing 24)
- RIMS3 (regulating synaptic membrane exocytosis 3)
- PPP2R5B (protein phosphatase 2 regulatory subunit B'beta)
- SLC24A3 (solute carrier family 24 member 3)
- HOMER3 (homer scaffold protein 3)
- RNF19B (ring finger protein 19B)
- AP2A2 (adaptor related protein complex 2 subunit alpha 2)
- RNF2 (ring finger protein 2)
- RELN (reelin)
- CDC42BPA (CDC42 binding protein kinase alpha)
- EIF2AK1 (eukaryotic translation initiation factor 2 alpha kinase 1)
- PRLR (prolactin receptor)
- SYBU (syntabulin)
- ALS2CL (ALS2 C-terminal like)
- SPHK2 (sphingosine kinase 2)
- KIF13B (kinesin family member 13B)
- ZNF592 (zinc finger protein 592)
- NTF3 (neurotrophin 3)
- EGR3 (early growth response 3)
- IL11 (interleukin 11)
- MED28 (mediator complex subunit 28)
- TRIM2 (tripartite motif containing 2)
- AFAP1 (actin filament associated protein 1)
- KDM7A (lysine demethylase 7A)
- CSF1 (colony stimulating factor 1)
- CXCR4 (C-X-C motif chemokine receptor 4)
- TMPRSS3 (transmembrane serine protease 3)
- LILRB3 (leukocyte immunoglobulin like receptor B3)
- CCDC25 (coiled-coil domain containing 25)
- PGR (progesterone receptor)
- IRF5 (interferon regulatory factor 5)
- EGFL7 (EGF like domain multiple 7)
- MINDY1 (MINDY lysine 48 deubiquitinase 1)
- LMBR1L (limb development membrane protein 1 like)
- SIK3 (SIK family kinase 3)
- VGF (VGF nerve growth factor inducible)
- HEY2 (hes related family bHLH transcription factor with YRPW motif 2)
- CFAP410 (cilia and flagella associated protein 410)
- HSPA1L (heat shock protein family A (Hsp70) member 1 like)
- PROS1 (protein S)
- ZNF609 (zinc finger protein 609)
- MAFF (MAF bZIP transcription factor F)
- CEMIP (cell migration inducing hyaluronidase 1)
- ZNF202 (zinc finger protein 202)
- VEGFA (vascular endothelial growth factor A)
- RALGPS1 (Ral GEF with PH domain and SH3 binding motif 1)
- DHX35 (DEAH-box helicase 35)
- PCDHA6 (protocadherin alpha 6)

Decreased expression (99):
ABHD18, AGPAT3, ANP32A-IT1, ARMCX1, C1orf159, CABYR, CAPN15, CCT6B, CDK5, CDKL3, CHMP7, CLCF1, CLDN9, CLSPN, CTC1, CTDP1, DENND4C, EFNA1, ENO2, ENTPD7, ERN2, FAAP24, FLJ22184, GABPA, GBP2,
GINS4, GLI3, GNL3LP1, GRAMD4, GUSBP3, H2AC14, H2BC10, HIRA, ID1, ID3, ITPKB, KDM5C, KIZ, KLHL36, KMT5A, LINC00115, LINC00339, LRP3, LRRC8E, LSM14B, MAFB, MAP1S, MAP9, MAPKBP1, MBTD1,
MED9, MOCS3, MRPL52, MT1HL1, MTRF1, NECTIN2, NMU, NPFFR1, PCDHB3, PECR, POLH, POTEKP, PPIP5K1, PRKAB2, PRSS22, PTCD2, PTK6, RIPK4, RUFY2, RWDD3, SCAMP4, SHPK, SIDT1, SIRAL2, SLC20A2,
SLC37A1, SLC39A1, SLC50A1, SPAST, TAP1, TGFBI, THEM6, TINF2, TNNT1, TRAPPC13, TRIM16, UBQLN4, UGGT2, UNKL, VEGFC, XRCC3, ZBTB25, ZNF250, ZNF394, ZNF430, ZNF652, ZNF665, ZNF710, ZXDC

Gene set: alpha-estradiol-1635
